Organism: Homo sapiens
Source: CM4AI KOLF21J CRISPRi Gene Perturbation Atlas, Harmonizome

Up-regulated genes (215):
VHLL, WFDC9, AZGP1, ANKRD20A1, OPRM1, WDR5B, RAB36, KLK7, PKD2L1, ERAP2, CD300LF, GPR149, FATE1, GGT1, CHD3, CHRM1, SOX1, RIPOR1, MYH14, UBA7, MEIG1, STARD13, SLC38A3, KLLN, PARP3,
NCR3LG1, HAAO, HSPBP1, C22orf31, NCF4, MYL1, MPHOSPH9, TMEM151A, CYLC1, ANKRD30A, IL16, ZNF705A, RASSF10, TIMD4, NXPH1, AP4M1, SULT1C3, SP7, NDRG1, CMTM2, SLC10A6, SPDYE2, DCT, ADGRF5, PRB2,
GLYAT, MYOZ2, NANP, FAM90A12, NCAPD2, APOBEC4, FAM90A11, SLURP2, SCG2, RANBP3L, LOC124906892, CEP295NL, CPLX4, C1orf105, KLHL35, C6orf58, KCNMA1, ACTR3C, TUBA4B, S100A9, TXNIP, OTC, GSTM4, NXPE2, CACNA1S,
KLHL5, POGLUT2, INPPL1, LGALS14, GPR33, EDEM3, VTN, MYBPHL, HBD, MRM1, SLC13A3, FXYD3, B4GALNT1, ASB9, C8G, ALDH1A2, ZNF513, GJA3, GPAT4, GPD1, LVRN, TCF21, ITPKA, GOLGA6D, BSX,
ABCC9, GDF10, CD53, TNFRSF13B, OCSTAMP, MSMP, OXER1, VSIG1, SPAG8, DDX53, IBSP, GADL1, NMNAT3, MYH6, WDFY3, MMEL1, CLDN22, CPB2, TRPT1, G6PC1, ABI3BP, GABRR2, ITGA5, PCDHGB4, KLRF1,
GBA3, RIC1, CSH2, SPATA9, ZCCHC12, P2RY13, LPAR4, C1QTNF8, CHRD, PVRIG, GFAP, NPR3, GMPR, TMIGD2, OR11A1, SMLR1, MFAP4, THRSP, CXCR6, SPIB, FHOD3, TMEM167A, PRG2, UBE2U, IFNK,
IAPP, SPNS3, LMOD3, PBDC1, CHST15, THBD, PCDH17, ACY3, FRMD7, PLA2G4E, RAB40AL, SFTA2, IL11RA, NOD2, PLET1, CTC1, ASCL3, C1orf141, CST1, TRAPPC9, OR6B1, GUCY1A1, OR2F1, GGTA1, CELA2A,
PRTG, ASB17, TLX2, KCNF1, HNF4A, ASB5, PPP1R17, SLC6A1, SPATA25, PGR, TRPM2, ASAH2, OR56A3, ANGPTL6, BPIFC, MGAT4D, SLC46A2, RNF17, MYH4, ELL3, TRPC7, TARP, HOXB1, SERPINA10, CPA3,
GPR75-ASB3, SPHK1, GPR68, C11orf91, GCSAM, CAPN9, ISL1, SHCBP1L, CIDEA, PIGZ, CCL25, PTGER4, FOXI3, SERP2, MEIKIN

Silenced gene: SEBOX
